Organism: Homo sapiens
Source: Harmonizome dataset Tahoe Therapeutics Tahoe 100M Perturbation Atlas
Set type: drug perturbation
Association: gene-drug perturbation associations by differential expression of gene following drug perturbation
Measurement: gene expression by RNA-seq

Increased expression (100):
COL6A3 SOD2 NAMPT POTEF MSN MYH9 FNDC3B EGFR SPAG9 TRIO NRXN3 PTPN12 COL5A1 RSAD2 ZC3HAV1 KCNMA1 NAV2 ITGA2 VEGFA BRIP1 KANSL1 DDX60 SLC2A1 PTK2 KAZN
TNIP1 KDM6A ZNF148 HUWE1 TNS3 JAK1 HIPK2 HNRNPA2B1 ITPR1 VEGFC PTBP2 NCOR2 NDRG1 CUL3 FNIP1 POLR2A GBE1 MBNL1 C1D FN1 ARRDC3 PNPLA8 TENT5A CCNL1 PRRC2C
QKI MYLK RNF145 COL7A1 ATRX CTNNBL1 AHNAK IQGAP1 SLC25A37 SPTBN1 CLTC UBA6 NOTCH2 YEATS2 GSE1 ATP13A3 NBAS ITGB1 HIVEP2 LRCH1 RALGAPA2 ZNF292 B2M SMG1 CNOT1
MKLN1 MACF1 ECPAS ERRFI1 HNRNPC HIF1A NCKAP1 SPTY2D1 MED13L TOP1 DCBLD2 CADM1 ZMIZ1 ANTXR2 GRB10 MAP4K4 SND1 KLF7 DENND5A WDFY2 HYCC2 FBXO11 CYLD IWS1 LIMA1

Decreased expression (100):
GAPDH, TMSB10, HSPA5, MT2A, VIM, IGFBP3, HSP90B1, FTL, HLA-B, TGFBI, STC1, PTMA, PRSS23, LOC112694756, S100A10, COL1A2, RPL34, LMAN1, SERPINE2, SPARC, LOX, ELL2, P4HA2, TPT1, EIF1,
SDC4, ERO1A, UBC, MARCKS, RPLP1, CXCL8, HLA-C, S100A9, RPL35A, AKAP12, TMEM158, COL1A1, MT1X, ENO1, P4HA1, ANXA2, AKAP9, LGALS1, HILPDA, PDE4D, CCNI, ABL2, TUBB, HYCC1, HLA-A,
LOXL2, SERPINE1, PRRC1, GNAS, CYP1B1, MAP1B, RPS23, SCD, GARS1, RPL11, CAV1, RPL28, MXI1, NAV1, ARF1, FUS, MORF4L2, EIF2AK3, RPS29, SQSTM1, CD55, IGFBP7, RPL31, RPS14, RPL12,
MAP1LC3B, GNPDA1, ADM, RPS12, TAS2R14, DDX17, CAVIN1, EIF5B, RPL7A, SPOCK1, LDHA, GFPT1, PDIA3, SKIC3, CANX, LGALS3, TMEM87A, MYOF, AK1, YBX3, LMAN2, ATP5F1E, RPL35, MTPN, RPL36A

Set: Eplerenone_SW 1088
Eplerenone perturbation in SW 1088 cell line (Tahoe Therapeutics)
